# GSE246053_1_v_3_hnf4a_mouse

Organism: Mus musculus (genes given as human orthologs)
Source: Harmonizome dataset RummaGEO Gene Perturbation Signatures
Set type: gene perturbation
Association: gene-gene perturbation associations by differential expression of genes across RNA-seq samples from NCBI GEO
Measurement: gene expression by RNA-seq

liver wt pbs vs liver ko pbs hnf4a (RummaGEO, )

Increased expression (1331):
NEFM, HDGFL2, ZNRD2, FNBP1, LUC7L, DDX18, RBCK1, LTO1, KDM1A, ZFP36L1, ARFGAP1, RALBP1, ZNF791, CDKN1A, SGSM3, CDK5RAP3, RBM39, RRP7A, NUP85, PLA2G6, CINP, TJP2, MRPL33, POP7, RNF168,
FANCM, DMAP1, GMPPA, PPP1R8, PSMB7, ATP2B2, DDHD2, GPATCH1, SCML2, FTSJ3, ARAF, POLK, DISP1, LGALS4, PPP2R5C, STAP2, EIF3M, SFSWAP, MTHFD1L, FAAP20, POGZ, MNAT1, ORAI2, SYNPO, DIP2C,
SEC61B, TBCE, MTCH2, HCFC2, BMS1, RAD51B, RNF20, CSTB, C5orf22, SSR1, MED11, SLC33A1, R3HCC1, ITIH2, CLASRP, ZNF518B, PRMT3, APH1B, REEP3, SPCS1, RSAD1, FYRD1, SWI5, NEIL2, WASF2,
ANO8, RBIS, POMGNT1, PSRC1, REEP5, MYOT, CFAP298, FKBP1A, LGI3, ADAMTS19, CSE1L, DDX54, PRPSAP2, XRCC3, BAZ2A, EML2, OIP5, TTI2, ECT2, TIMMDC1, SSR4, SSTR2, THEM5, RING1, FUCA1,
MYOM3, SHROOM1, SRRT, ACAD8, SAMD10, SNX24, GAR1, UNC79, SLC25A47, PEX11A, PFDN1, KARS1, RNASE12, SULF2, SURF6, IMPDH1, AFAP1, PHLDA3, EIF4E3, RSF1, PUF60, SRRM1, HELQ, EIF2B3, EIF4B,
RNF208, NIPSNAP2, CTU2, SURF2, CCDC159, PLD3, PARP1, TTLL1, CYB5R1, M6PR, ANKRD40, SCAI, BCLAF3, SMPD4, OGG1, SH3BP4, LY6D, PALMD, DIP2B, SNX18, CEP170, SUGP2, UGDH, PNLIPRP1, EPO,
ADPGK, CLK2, PTPN21, TMEM161A, WDR13, SPSB2, CHST8, PSAP, KCNK16, AKR1D1, PDRG1, ZNF638, INPPL1, U2AF2, COPS3, STX18, AOC2, THOC1, NUCB1, MPI, NKX3-1, NISCH, RAB33A, ITM2C, TMIE,
ICA1, DHRS11, FJX1, ALS2CL, CRAT, KLHL26, ACSL4, MRPL17, PRKD2, PCM1, REM2, APIP, RPN2, THOC5, ARHGDIA, TBC1D5, RBPJ, DTD1, CZIB, PDLIM7, CDK10, TMEM43, PES1, EXOC7, FSTL3,
GINM1, CKS1B, HNRNPH1, SSR3, EIF2S1, LAS1L, CTNNA3, PYGB, HAGHL, OSGIN2, JCAD, PFAS, RP1, SLC49A3, UGGT1, BTF3, RALGAPA1, ASH2L, HNRNPA0, TMEM129, SLC38A10, KIF3B, PSMD14, ID2, LRP11,
VMP1, SERBP1, ATP6V1H, SPTSSA, FGFR1, ABCC5, MEGF11, ABI1, ZWINT, DOT1L, WDR36, WNK4, GTF2IRD1, CFAP418, SMAD1, CHD6, OGT, DCLK3, OMA1, HEATR4, FLYWCH1, GALNT1, GRIA3, LXN, DNAH10,
AURKC, PLP1, BACE1, SHARPIN, CDK8, HACD3, HSDL2, CTNNB1, AAK1, CHKB, NR5A2, SLC9A6, EARS2, FNTB, GCA, TSHZ2, DDOST, EZH2, CHAF1A, PTPRE, TMEM258, ZFHX4, CHIC1, MCF2L, SPATS2,
PCBP1, PON3, PRKAB2, KMT2A, HMGN2, LANCL1, MECR, S100PBP, ZNF512B, CHPF2, RAD51D, HDAC6, AP2A1, GPLD1, IGSF8, SERPINA6, MYO9B, TMEM81, GFOD2, CDC123, BPTF, PSMC2, METTL22, WRAP73, TARDBP,
PDCL3, LMNA, C9orf72, EDC4, TGM2, PBXIP1, RBM42, COX6B2, AFG2B, WNK1, DDX49, DRC1, TAF1D, SLC39A11, EXOSC4, RBM6, TLR3, FAM89A, POLR1E, SNX15, VPS37D, SUMF2, SEPTIN5, ANO6, SHC1,
ECH1, COX17, MICALL2, TNFRSF10B, CIAO2B, TEX10, TCEA2, ANPEP, ARMCX3, MED12, PABPN1, SAMD4A, NMT1, PRTG, PAK2, SUPT16H, SNRPD1, TAFAZZIN, INKA2, TENT5A, COL11A2, TIA1, RTCB, DDX17, QTRT1,
ELAPOR1, TRIO, EIF4G3, METTL1, PTPRU, KHSRP, DRC4, RINT1, SIRT6, MAX, FBXO45, CCNL2, ITGA2, INO80E, UFL1, DDX39B, DLK1, NEK10, NPRL3, PLIN3, PSMC5, CC2D1B, MRPL51, TM4SF4, NRIP2,
TNIK, RTCA, FKBP3, COG1, MEF2D, PIGO, DIPK1C, CXCL17, LAMTOR3, MCTS2, CLU, TMED6, APPL2, PHEX, AIFM3, ZMAT3, WDR33, COQ8B, PLEKHM2, PDSS1, PHKB, LRRC39, ZNF608, USP18, MYEF2,
RAP1GAP, DTYMK, SLC16A11, SRSF6, PPM1M, TFG, ABHD4, RABIF, CDYL, THYN1, TMEM138, TXNIP, ELP2, TPP1, SHCBP1L, SNTB2, RCBTB2, PFN2, SNRNP70, KIF2A, CDKL3, WDHD1, DTX4, TCEAL9, MPRIP,
EPB41, MAGED1, PLXNB1, NDUFA1, DLG5, ZNF664, BICC1, DSTYK, SEC61G, WDR37, FRY, GCKR, THG1L, MTAP, GPRASP1, SREK1, TOM1L1, TSNAX, LZIC, MAP3K1, CSRP1, NRBP2, STX16, SYT13, NUDT13,
MYL3, TBC1D31, EIF3G, RFX8, ASAH1, DTX3, PIGU, RALGAPA2, CCM2L, TMEM62, PIK3AP1, PAK1IP1, EPHX1, CD99L2, CTCF, RBM45, MSANTD3, PANX1, PLXNA3, DIP2A, PAQR8, ZCCHC17, AMOT, PLEKHH1, PTRH2,
VILL, COX5B, PUS1, SLC48A1, ZMYND8, PIGB, NSA2, MORC4, UBIAD1, SORBS3, MMP28, HJURP, FBXW9, CTSD, NDUFA8, TUBGCP6, XPO1, CNOT10, CIDEA, CCT3, RABGGTB, ANP32E, MAP3K20, HAP1, MAPK1,
BIK, POLB, DNER, C1orf216, EIF4A3, ZFHX2, MYBBP1A, ATG4C, ARTN, SLC44A3, ABR, EDEM2, SUPT20H, SERPINC1, CA14, CDAN1, TRANK1, AEN, NAA20, TP53, CLCN1, NCSTN, TRIM62, PDGFC, NPDC1,
ARL2, FLCN, SLFNL1, HSCB, SLC16A8, RAB27A, PSMG2, TMEM171, ST6GALNAC4, SERPINA7, MAP1S, WDR44, NFE2L2, ULK1, KIF1C-AS1, GOLT1B, YWHAB, ATP6AP1, IFT122, UBA5, PCCA, DCP1A, EIF2B2, CTDSPL, HMG20A,
LUC7L3, CUL9, CAAP1, TMPRSS9, TTC27, LRIG2, SEMA4C, HMCN2, BZW2, GARS1, SNRNP48, TMED10, EDN1, TXNDC12, UBE2V1, PRMT2IP, ZNF467, EDA2R, MCMBP, UPRT, TLE6, TTLL12, DTNB, PLA1A, PAN2,
VIRMA, SLC39A7, PARM1, RPS26, SEPTIN6, DNAJC10, KLC1, PTGFRN, ST3GAL1, FRMD6, NAA35, DHX37, DAPK1, TEKT4, C2CD5, KIAA1671, G6PC3, PICK1, SLC50A1, ANKH, VANGL1, TMEM98, EPB41L4B, DDIT4L, CCDC9B,
RCC2, NLRC5, MED4, PDHB, CCP110, ITPK1, HAUS3, CREG1, MSTO1, FRMD4A, MATR3, LAMC1, HIVEP1, HPS1, TTF2, CEP120, MAGI2, PIP5K1A, RBM28, CSDE1, SLC10A7, ELOVL7, ACTL6A, DNAH1, ETS2,
ARFIP1, GASK1A, RPS14, SPACA6, MAP7, ITGB1, CIMIP2A, TUFT1, SH3PXD2B, DRG1, ZMYM2, ZNF865, SOCS5, STK24, GC, RPL35, PRRT2, TAF1B, CYSTM1, ZFP14, FRK, CABCOCO1, PDCD5, CABIN1, GLB1L,
IPO4, ADGRG1, DNAJC1, ABCG1, EXOC4, EXOC1, CAPNS1, KIDINS220, DOP1B, SERPIND1, TMEM44, FAM161A, IPO9, GLG1, ACIN1, LHX6, CHID1, AMBP, ITPR2, RCAN2, KXD1, PHPT1, ACTN1, QRFP, THOC6,
CCDC149, RBM18, MRPL40, SLIRP, FNDC4, TWSG1, SIX4, EMP2, RPS4X, KLF10, SRC, SSRP1, RRP1, PRPF40B, TRMT2A, ITPR3, MRPL50, CALR3, OXA1L, CHMP3, IMPA2, GYG1, SERINC2, EIF3D, AOX1,
TDRD3, GPD2, CHD1L, NF1, SESN2, ENTPD2, RNF40, B3GAT3, WNT9B, PLEKHG5, MAGEE1, MAST1, RAP2B, TACC2, LRRC41, MAML3, ATXN10, RBFOX2, ANP32B, ZC3H14, GPR150, S100G, DNMT1, ARF3, SLC9A7,
DZIP3, PWWP2B, ANKRD27, POLR3B, VPS16, TEP1, ADCY6, GON4L, YBX2, EPDR1, NSMCE1, EHBP1, OSBPL11, XAB2, DNAJC12, DHX29, GRAMD1B, CTTN, TRIM44, JMJD7, KIF3A, TMX3, EEF1AKMT2, NSMAF, TBC1D4,
ARHGEF1, ALG3, MEOX1, FAM216A, CASTOR2, FNDC9, DNAJA4, ATIC, FAM110A, LRRC20, CCDC125, HP1BP3, TUBB2A, COPG1, LENG8, ST3GAL2, SLC39A6, OCIAD1, KREMEN2, SLC41A3, ITGB6, EPN2, MYBL1, RNPC3, NAA40,
MYO1C, CYP27B1, SMOX, PDE4A, NOTCH1, CRTAP, UNC45A, RCN1, TMED9, GABRB2, UBA2, LSM6, PIR, BRD3, CBARP, TCAF1, WNT5A, HMGB3, ST7, NUP35, CCT7, MRTFB, PFKM, SEC23IP, USE1,
APP, ZNF207, NAP1L1, TC2N, TMEM266, UBR7, TRIP6, AP2B1, MRRF, FZD6, TBL3, EXOSC10, ICOSLG, YIPF2, PNISR, SEC23B, DENND6B, FHIP2B, EWSR1, AAAS, HDDC2, LIX1L, ODR4, SRP72, R3HDM1,
TUBGCP3, RASAL1, HEXA, TNFSF13, PLA2G12A, LAPTM4A, FAM110B, UCK2, WDR83, RPL4, CENPP, PTBP2, SF3B2, GGT1, MICAL2, MYO1D, PPP1R35, ZNF365, TTPAL, ROGDI, RPA1, MARK2, QSOX2, NRIP1, DDX52,
NOAZFP, RAPGEF5, C18orf54, SLC9A8, RRAGB, TRAF3IP2, AGO4, CPSF7, LRRK1, TANC1, ZNF217, NME6, ACOT9, TINAGL1, TPST1, ZNF408, PLIN2, MPPED1, PDXDC1, NAXD, GALNT7, TNIP1, SDR39U1, CFL1, NEDD4,
WFDC3, MRPS6, BRI3BP, TAF1C, UBAC2, ARPP19, COG7, RFWD3, CCDC9, PSTK, TTC14, PTGR1, XPO5, COX19, GLB1, SEC14L5, SETD1A, XNDC1N, SERHL2, LRWD1, ELAC2, NOL4L, TAF1A, STK16, SCYL2,
KANK2, AP3S2, SLC25A29, PLEKHG3, ADAM10, RAB3GAP2, ETV4, FOXN2, GTF2A2, ACD, CUEDC2, NINL, KLHDC8B, TMEM165, PSMF1, CD9, ZCCHC7, PLBD2, PLPPR2, HCFC1, EIF3B, MATCAP2, MORF4L2, DDO, RBBP7,
DUS3L, DEGS1, ZMAT2, FNDC3B, EFNA5, DNAL1, PLEKHA5, TSPO, ANKRD10, ADPRH, BHLHA15, RPSA, GMDS, RSRP1, PRSS8, PRMT7, RPRD1A, TKT, BICDL1, SF3B3, RASL12, TEX30, PGD, PITPNM2, RANGRF,
NECAP2, EHD4, RUVBL1, ALCAM, ORC6, ATXN7L2, MED24, HAUS1, USP19, TTK, GTF2I, TLK2, PACS1, HILPDA, ERLEC1, DDX28, CFAP68, GPX3, METTL3, SMARCB1, SHQ1, RAB3D, ATP5IF1, SCMH1, RACK1,
CCT4, CUL4A, VPS53, RPS6KA3, TMEM186, NUCB2, BABAM2, ARRB2, CPQ, NRDC, NRF1, GPR137, RPL15, UIMC1, ERN1, MIER2, LIMK2, SLC12A5, IGFBP2, NENF, CPT2, BCAM, KBTBD12, SASS6, C11orf65,
QPCT, CTNNA1, VPS39, PRRC2C, TCF12, EIF2D, APOO, SRSF5, TMEM14A, DDX4, DLGAP4, CD200, COPA, CHMP4C, ATG10, NUP205, SLC9D1, ZC3H15, HTATIP2, IMP4, PELP1, PJA2, CTR9, DPEP2, KMT5A,
TUBA1B, CCAR2, TDP1, PRIM1, GINS3, ZRANB2, EIF5B, TNPO2, WDR53, USP48, RCN2, UCHL3, EEF1D, TRMT2B, RGS11, AKR1B1, AIMP1, SYNJ2, HMCES, PEMT, ZNF672, LUC7L2, CHST14, MTNAP1, MAP3K4,
RPL22, MAPK8IP3, PGAM1, GTF3C1, G6PD, ATP5MG, AKR1E2, STT3A, AGFG1, IGDCC4, CPEB1, COQ7, MAP2K7, WDR25, ANXA4, RNF115, MMP14, ARGLU1, BBIP1, POU6F1, MAD1L1, ZNF618, THUMPD1, ADAMTS15, FOXP4,
PDE4C, GPRIN2, CCT2, ZNF7, TUBB4B, PGM1, PSMB3, MTHFSD, KDM2A, SEC61A2, GUCA2A, HID1, INTS10, TSSC4, ELOB, TUBB6, CRTC1, DIXDC1, KRIT1, NUDT5, TRMT5, PPM1H, C3orf70, PCK2, CCDC61,
MEGF9, DNASE2, EIF4A1, DDX1, SART1, SCN1B, KHDRBS1, DUSP14, IPO8, FLT3LG, PRELP, SYMPK, BZW1, TRMT6, PTP4A3, BCAP29, CDC23, BTBD3, PCGF6, COA3, ERLN, RPL12, HMGA1, MAN2C1, MDM2,
PITPNB, SPTSSB, RGS7BP, TECPR2, BMP7, PPP1R9A, RPLP0, SDF4, RPL39, NHP2, NHSL1, RCC1L, TMEM141, EMC2, DNAAF9, EEF1B2, UNK, RBBP5, UPK1A, RPS6KC1, FER1L5, NCAPD3, TMEM276, SRSF1, LRP5,
MBTPS2, ABCF3, DPH7, LYSMD2, MRPS18B, APOA1, CAPN2, PPP1R12A, CCHCR1, STXBP2, LDB1, DPH6, RASSF3, CDK9, RPL10, ALG8, CCRL2, CELA2A, IQCN, SMARCA4, RIPOR1, LUZP1, GTF3A, CPS1, ELF3,
CATSPER2, EXOC6B, TENM2, TBC1D22B, ANO10, PRPF19, PRR12, ITGB1BP1, KLF11, ARHGAP23, MRI1, HK2, ASXL1, NUP93, MTREX, EBF2, SNAPC4, VPS35L, HNF4G, SACK1D, KLHDC7A, METAP2, TCF7L1, HNRNPLL, CTSB,
SND1, YWHAG, UBTF, DDIAS, TMCO4, CTPS2, TOP6BL, WARS1, SLC5A1, PTK2, CALM1, MPP7, ESS2, SHTN1, C2CD2, SFRP4, NBAS, MAPK8IP1, PYCR2, ADAMTS10, NECAB2, TPCN2, TMEM63A, MALRD1, ADSL,
FBXO44, GRPEL1, OSBPL7, AGTPBP1, RNF34, CRYZL1, RHOC, MEIS1, HERC1, SHROOM3, ECD, ASB6, BSG, ANGPTL8, NPM3, DERL2, FUZ, OSGIN1, TRUB1, ARL2BP, MRPS17, HCFC1R1, ADPRHL1, UBAP2L, BRD8,
GRHL1, LEPR, SGK1, TCHP, THOP1, THUMPD2, PHF12, TP53BP1, SORCS2, CDK5RAP1, NSFL1C, LRIG1, COX14, PTPN13, IBA57, RPL19, DYNC2LI1, AHNAK2, RPAP3, RNF181, SDK1, DDR1, BECN1, RPL10A, MBTPS1,
ENDOV, ANKRD39, KCTD6, HABP2, GRAMD1A, DCP1B, ARHGAP1, GNPTAB, CFAP20DC, DHX33, PPIP5K1, PPIL4, TJP1, A3GALT2, DYRK3, RFC1, ZMYND11, NAT9, DPCD, MLLT6, RANBP1, IDUA, ENGASE, SLC1A4, DNTTIP1,
SQSTM1, SMIM14, UBE2O, PIGL, SYTL4, ZNF687, CDC42, TTC5, SEC22A, SARS1, CASP3, SYNGAP1, TRRAP, TRMT10A, UPF3A, PLB1, RECQL5, GNL3L, HARS1, SLC33A2, ECHDC2, SLC27A1, STX4, VAMP4, SLC2A4,
TM9SF4, CCNG1, STARD3NL, CACNA1H, DENND11, SLC38A9

Study: GSE246053
Link: https://rummageo.com/term-search?q=GSE246053
